CRCGN016_MCF10A.WT.HP_24H:O08
Homo sapiens, Harmonizome dataset Carcinogenome Chemical Perturbation Carcinogenicity Signatures

BRD-K61463582 32.82 um perturbation at 24 h in MCF10A.WT.HP (Carcinogenome)

Set type: small molecule perturbation
Association: gene-small molecule perturbation associations by differential expression of gene following small molecule perturbation
Measurement: gene expression by L1000 assay

Increased expression (38):
STK10, CDPF1, LYN, ACAA1, STIMATE, ZW10, SSBP2, FGFR4, BAX, GLOD4, VPS37B, DDB2, TIPARP, MAP3K11, SLC37A4, MUC1, SH3GL1, THBS2, ETS1, ACSM2A, LRP5, HTRA1, CD53, IER5, MYL9,
TP53I3, ANKRD6, RNF125, STARD5, SAMSN1, FTCD, ALAS1, SMIM5, RIN3, UPB1, CAPN1, CAPN15, CASP10

Decreased expression (32):
BASP1, THAP11, TXNDC9, MAPK13, HSPA8, ANXA2, DYNLT3, PPP2R3C, FDFT1, HACD3, MAPKAPK3, G3BP1, CLTC, MELK, TOMM34, TM9SF3, CCNB2, F8, VDAC1, ASF1A, RPS5, EZH2, TSC22D1, CRTAP, REPIN1,
PLEKHB1, SNCA, MUC7, LAGE3, RPL21, TIMM10B, KIF20A
